Organism: Mus musculus
Source: Enrichr library RNAseq Automatic GEO Signatures Mouse
Set type: genes differentially expressed between conditions of a GEO RNA-seq study

Up-regulated or higher (250):
1700010I14Rik, 2210418O10Rik, 2410024N13Rik, 2610524H06Rik, 2700099C18Rik, 3300002I08Rik, 4932415D10RIK, 6030468B19Rik, 9330151L19Rik, Abcd3, Acad9, Acsm3, Adam32, Adpgk, Agpat5, Akap7, Amd1, Apol7b, Arhgef6, Ascl1, Atf7ip2, Atp11c, Atp8b4, Baiap2, Caprin2,
Cdc42se2, Cdrt4, Cdyl, Cenph, Cep41, Cers4, Cfap300, Cfap65, Coq10b, Coq2, Cript, Csad, Cse1l, Ctse, Cxcr6, D130043K22Rik, Ddias, Donson, Dpm1, Dzip3, E2f6, Echdc3, Efcab8, Eif1ax, Eif4e,
Eif4ebp3, Emc7, Ercc6l2, Ercc8, Esd-ps, Fancb, Fancd2, Fancl, Fastkd2, Fastkd3, Fbxl5, Fgf15, Fignl1, Glp2r, Gm10033, Gm10250, Gm10268, GM10718, Gm10778, Gm11149, Gm13988, Gm14212, Gm14295, Gm14296, Gm14305,
Gm14399, Gm14411, Gm14418, Gm14445, Gm14869, Gm15446, Gm15697, Gm15885, Gm16148, Gm16353, Gm18284, Gm18451, Gm19187, Gm20541, GM21967, Gm28036, Gm28437, Gm28635, Gm28661, Gm3033, Gm3239, Gm3383, Gm37102, Gm43498, Gm44108,
Gm4631, Gm5937, Gm6710, Gm7451, Gm7785, Gm8237, Gm8818, Gm9726, Gmfb, H3c14, Haus2, Hprt1, Hsf2, Hyi, Idh3a, Idi1, Iffo1, Igf2r, Invs, Ipo7, Itga1, Itgal, Jam2, Jam3, Jpt2,
Kazald1, Kbtbd8, Kdg4-ps1, Kif15, Kif5c, Kntc1, Ldhd, Lgi2, Lipo2, Lix1, Ly75, Mat2a, Matn2, Mbd4, Mms22l, Moap1, Mrpl1, Msmo1, mt-Atp6, mt-Cytb, mt-Nd1, mt-Nd2, mt-Nd4l, Mtx2, Mtx3,
Muc6, Nipa2, Npy4r, Nubpl, Nuf2, Ormdl1, Pagr1b, Pde6c, Pgap1, Pigf, Pigg, Pigu, Pla2g10, Pole4, Polr3c, Potefam3a, Primpol, Prom1, Prps1l3, Psma3, Psmd14, Ptcd3, Ptn, Pts, Pwwp4b,
Rad1, Rad18, Recql, Rfc4, Riiad1, Rnf141, Rngtt, RP23-316L10.2, RP23-355I5.3, RP23-453P1.2, RP23-62O7.9, Rpp40, Rragb, Rras2, Rwdd4a, Sall2, Scfd1, Sdhaf3, Septin10, Serp1, Setdb2, Sfpq, Slc30a5, Slc38a4, Sms-ps,
Snx5, Spaca4, Spag8, Spc25, Srd5a3, Ssr3, Syt1, Sytl2, Tbxa2r, Tdp2, Tex11, Thbs2, Tmbim4, Tmc3, Tmco1, Tmem167, Tmem220, Tmem47, Tmsb15b2, Tprkb, Triqk, Trmu, Tspan7, Ttpal, Ube2n,
Ube2v2, Uchl5, Ufm1, Umps, Vamp7, Vmn1r-ps151, Vmn2r87, Wdr27, Ythdc2, Zdhhc15, Zfp1009, Zfp1010, Zfp277, Zfp345, Zfp442, Zfp595, Zfp612, Zfp748, Zfp946, Zfp948, Zfp955b, Zfp960, Zgrf1, Zhx3, Zkscan1

Down-regulated or lower (250):
Abr, Acsf2, Acta2, Actc1, Acvrl1, Adm, Adra2a, Afap1l1, Ajap1, Aldh2, Alox12e, Alox15, Ankrd37, Anxa6, Ap1m2, Ap3b2, Ap3m1-ps, Aplp1, Aqp3, Arid3a, Arl8a, Bnc1, Atxn7l2, B430305J03Rik, B4galnt3,
Bbc3, Bcar3, Bcl7c, Bcl9l, Bend7, Bicdl1, Ca3, Cabp7, Cadps, Calcr, Camk1d, Camk2n1, Capn1, Cblc, Ccdc102a, Ccng2, Cdc42ep5, Cdh3, Cdk5r2, Cdo1, Chrna4, Cited2, Clmn, Col5a3, Copz2,
Cpne1, Cracd, Ctxn1, Cyp2s1, Cysrt1, Dcx, Def6, Deptor, Dgkk, Dhrs3, Dkk1, Dlg4, Dmrt1, Dnajc6, Dsp, Dtx3l, E030037K01Rik, Efna2, Efna3, Eif2ak3, Elavl3, Epb41l1, Epcam, Erdr1x, Espn,
Etnk2, Ets1, Exoc3l2, Eya1, F2rl1, Fah, Fam114a1, Fam163b, Fam43a, Fam53c, Fbln2, Fbxo32, Fhad1, Flot1, Flrt1, Fos, Foxb1, Foxk1, Foxp4, Gap43, Gem, Gm10642, GM10721, Gm11223, Gm14288,
Gm21972, Gm26566, Gm26920, Gm28374, Gm3002, Gm37240, Gm4332, Gm7336, Gm9790, Gpat3, Gpr153, Gpr83, Gpx1, Grhl2, Grik1, Grip1, Gse1, Gtpbp6, H2bc1, Hif3a, Hip1r, Hook2, Hoxb2, Hrnr, Hs3st2,
Hspa1b, Igsf3, Inhbb, Irf2bpl, Jup, Kcnb1, Kcnh2, Kcnip2, Kcnk3, Khnyn, Kirrel2, Klc4, Krt18, Ksr1, Ldb2, Lysmd1, Lzts2, M1ap, Maff, Mapk8ip2, Mgarp, Mroh1, Mtcl1, Mtcl2, Mvb12b,
Mybpc1, Myh14, Myo5b, Ndrg3, Neurl1a, Nfatc4, Nfic, Nfkbia, Nfkbil1, Nhsl3, Nrn1, Nrp2, Nyap1, Obsl1, Pde4a, Pdzk1, Pgbd5, Ggt1, Phlda2, Pid1, Pink1, Plcd3, Pnliprp1, Ppfia4, Ppp2r2c,
Prm2, Prss8, Psme1, Ptgfrn, Ptprn, Pvr, Pxdc1, Tns1, Pygo1, Qrfp, Rap1gap, Rap1gap2, Rasgef1a, Rassf8, Rftn2, Zfp36, RP23-325D10.3, RP24-447D19.3, Rps8-ps4, Rtl8c, Rundc3a, Ryr2, Scg2, Scnn1a, Sdk1,
Sdr39u1, Tdh, Sema6b, Serpinf1, Sp5, Sgk1, Sh3pxd2a, Shc1, Shroom1, Slc28a1, Slc39a3, Slc9a9, Smim24, Sncb, Socs1, Sparcl1, Spata21, Spire2, Spry4, Sptb, Sptbn4, Stat5a, Syne1, Syt13, Sytl1,
Tcf7, Tdgf1-ps1, Tesk1, Tex264, Tmem145, Tnfaip6, Tnfrsf8, Tppp3, Trim61, Trim63, Trim67, Triobp, Trp53, Trpm5, Tubb2a, Unc5a, Vstm2l, Ypel3, Zbtb7b, Zfp36l2, Zfp395, Zfp503, Zfp703, Zmynd10, Zyg11a

Gene set: Nipbl Brd2 Brd4 P19 GSE132785 2
Study: GSE132785
